Organism: Homo sapiens
Source: Enrichr library LINCS L1000 Chem Pert
Set type: genes differentially expressed after treatment with a drug or compound
Resource: https://clue.io/

Up-regulated or higher (53):
- PSME2 (proteasome activator subunit 2)
- CCL22 (C-C motif chemokine ligand 22)
- HAO2 (hydroxyacid oxidase 2)
- EPHX2 (epoxide hydrolase 2)
- CDX4 (caudal type homeobox 4)
- ITGB5 (integrin subunit beta 5)
- CCL18 (C-C motif chemokine ligand 18)
- TFDP1 (transcription factor Dp-1)
- FGFR4 (fibroblast growth factor receptor 4)
- BTF3 (basic transcription factor 3)
- ALMS1 (ALMS1 centrosome and basal body associated protein)
- DYRK1B (dual specificity tyrosine phosphorylation regulated kinase 1B)
- LIPA (lipase A, lysosomal acid type)
- CD84 (CD84 molecule)
- NUP188 (nucleoporin 188)
- QKI (QKI, KH domain containing RNA binding)
- HROB (homologous recombination factor with OB-fold)
- CRYGC (crystallin gamma C)
- ELK4 (ETS transcription factor ELK4)
- ASMT (acetylserotonin O-methyltransferase)
- CILP (cartilage intermediate layer protein)
- WNT7A (Wnt family member 7A)
- RPN1 (ribophorin I)
- PDE4DIP (phosphodiesterase 4D interacting protein)
- DHX8 (DEAH-box helicase 8)
- HAMP (hepcidin antimicrobial peptide)
- DAXX (death domain associated protein)
- CUL9 (cullin 9)
- OXCT1 (3-oxoacid CoA-transferase 1)
- ITGA8 (integrin subunit alpha 8)
- ACOT13 (acyl-CoA thioesterase 13)
- BCKDHB (branched chain keto acid dehydrogenase E1 subunit beta)
- CD86 (CD86 molecule)
- BTD (biotinidase)
- HFE (homeostatic iron regulator)
- ELMO1 (engulfment and cell motility 1)
- PRUNE1 (prune exopolyphosphatase 1)
- ATXN1 (ataxin 1)
- BTN3A1 (butyrophilin subfamily 3 member A1)
- LMO4 (LIM domain only 4)
- CRYZ (crystallin zeta)
- GRK3 (G protein-coupled receptor kinase 3)
- NMRK1 (nicotinamide riboside kinase 1)
- CHD3 (chromodomain helicase DNA binding protein 3)
- ALDOC (aldolase, fructose-bisphosphate C)
- FGA (fibrinogen alpha chain)
- CRYGA (crystallin gamma A)
- ANKRD27 (ankyrin repeat domain 27)
- DSP (desmoplakin)
- CASP1 (caspase 1)
- APAF1 (apoptotic peptidase activating factor 1)
- WSB2 (WD repeat and SOCS box containing 2)
- ABR (ABR activator of RhoGEF and GTPase)

Down-regulated or lower (76):
- DCAF6 (DDB1 and CUL4 associated factor 6)
- BPHL (biphenyl hydrolase like)
- SRC (SRC proto-oncogene, non-receptor tyrosine kinase)
- NREP (neuronal regeneration related protein)
- ZNF821 (zinc finger protein 821)
- CACYBP (calcyclin binding protein)
- CCR9 (C-C motif chemokine receptor 9)
- CPOX (coproporphyrinogen oxidase)
- ANO10 (anoctamin 10)
- PRDM2 (PR/SET domain 2)
- ITGB1 (integrin subunit beta 1)
- SLC22A5 (solute carrier family 22 member 5)
- TCF12 (transcription factor 12)
- ITGB5 (integrin subunit beta 5)
- IGFBP1 (insulin like growth factor binding protein 1)
- ECEL1 (endothelin converting enzyme like 1)
- POLR3F (RNA polymerase III subunit F)
- PODXL (podocalyxin like)
- SLC38A6 (solute carrier family 38 member 6)
- SLC38A7 (solute carrier family 38 member 7)
- HEMK1 (HemK methyltransferase 1, mitochondrial release factors N(5)-glutamine)
- RUSF1 (RUS family member 1)
- CIAO1 (cytosolic iron-sulfur assembly component 1)
- RPL31 (ribosomal protein L31)
- CRY2 (cryptochrome circadian regulator 2)
- DUSP3 (dual specificity phosphatase 3)
- ATP2C1 (ATPase secretory pathway Ca2+ transporting 1)
- CD320 (CD320 molecule)
- CD55 (CD55 molecule (Cromer blood group))
- CD40 (CD40 molecule)
- PPIB (peptidylprolyl isomerase B)
- CRB1 (crumbs cell polarity complex component 1)
- HCG4 (HLA complex group 4)
- CBFA2T2 (CBFA2/RUNX1 partner transcriptional co-repressor 2)
- PDHX (pyruvate dehydrogenase complex component X)
- EHD1 (EH domain containing 1)
- SQLE (squalene epoxidase)
- MAP2K4 (mitogen-activated protein kinase kinase 4)
- LINC00472 (long independently transcribed non-coding RNA 472)
- BCAN (brevican)
- BMAL1 (basic helix-loop-helix ARNT like 1)
- LHCGR (luteinizing hormone/choriogonadotropin receptor)
- CDK7 (cyclin dependent kinase 7)
- DNAH9 (dynein axonemal heavy chain 9)
- PDIA6 (protein disulfide isomerase family A member 6)
- PLXNC1 (plexin C1)
- IGFBP2 (insulin like growth factor binding protein 2)
- FMO2 (flavin containing dimethylaniline monoxygenase 2)
- FOXM1 (forkhead box M1)
- CRTC3 (CREB regulated transcription coactivator 3)
- VCAN (versican)
- TNFRSF21 (TNF receptor superfamily member 21)
- ZNF148 (zinc finger protein 148)
- RPL39L (ribosomal protein L39 like)
- SLC29A1 (solute carrier family 29 member 1 (Augustine blood group))
- CLTC (clathrin heavy chain)
- SRGN (serglycin)
- CYP3A4 (cytochrome P450 family 3 subfamily A member 4)
- ZNF839 (zinc finger protein 839)
- CES3 (carboxylesterase 3)
- SMNDC1 (survival motor neuron domain containing 1)
- IFT81 (intraflagellar transport 81)
- FMR1 (fragile X messenger ribonucleoprotein 1)
- GIT2 (GIT ArfGAP 2)
- CDK10 (cyclin dependent kinase 10)
- LPGAT1 (lysophosphatidylglycerol acyltransferase 1)
- COPS8 (COP9 signalosome subunit 8)
- KCNJ5 (potassium inwardly rectifying channel subfamily J member 5)
- IFNA14 (interferon alpha 14)
- NPHS1 (NPHS1 adhesion molecule, nephrin)
- NPHP4 (nephrocystin 4)
- VIPAS39 (VPS33B interacting protein, apical-basolateral polarity regulator, spe-39 homolog)
- CPNE6 (copine 6)
- COPS2 (COP9 signalosome subunit 2)
- ETF1 (eukaryotic translation termination factor 1)
- ZNF10 (zinc finger protein 10)

Gene list: CPC006 WSUDLCL2 6H-BRD-K54256913-10.0
